# Fulvestrant

Organism: Homo sapiens
Source: Enrichr library LINCS L1000 Chem Pert Consensus Sigs
Set type: genes differentially expressed after treatment with a drug or compound
Resource: https://maayanlab.cloud/sigcom-lincs/#/Download

Up-regulated or higher (245):
LTBP3, KCTD3, TMEM135, GATA3, IFITM1, SMARCD2, LSM7, ADD1, DUOX2, UPK1A, GSTT1, ASS1, NMB, FOXO4, QPRT, AKR1C3, IGFBP5, SOX4, MAGED1, ALG13, CHRDL1, RABEP2, KCTD12, RWDD2A, GSTK1,
SLC12A2, MAN1C1, TMEM106B, PRKCD, LGALS4, MSRB2, ARHGEF3, ABAT, MYOF, SLC25A4, MBNL2, CDK19, EIF4EBP1, HBP1, COX5B, SMAD3, BHLHE40, FAM162A, ALDH4A1, CAT, FEZ1, ASNS, GSTM3, PTGER4, ALDH1A3,
CDH1, PRKCA, GBP2, LGALS3, COL14A1, GOLPH3L, SELENBP1, TXNIP, BST2, USP46, TFPI, MAB21L2, SLIT2, KDM5D, MACROD1, GALNT6, KRT20, PIK3R3, CD36, TBX3, ZNF443, SUSD6, ARHGAP6, STON1, AOC1,
ACSF2, PTN, ERLIN2, ITIH5, SEMA5A, FBP1, MSRA, PIK3IP1, ACKR3, BAMBI, IDH1, CXCL14, CRBN, ZIC1, OLFM4, CHMP2A, IQGAP2, PHGDH, CTSH, YPEL5, PIK3C2B, SH3YL1, MAOB, SLC38A1, TRAPPC3,
ADGRE5, SH3BGRL, LIPT1, BDH2, SORL1, ALDH3B2, TMEM100, NFKBIA, ERBB2, MSMO1, PLA2G2A, CRYBG1, RAP1GAP, S100A8, RAB29, LEPR, NUDT4, ZMIZ1, IL1A, TNFAIP2, CRYL1, PLCB3, MCCC1, NME3, SCAND1,
CTSL, TMPRSS2, NES, MAP2K5, TRIB2, CBR4, FABP4, PLSCR4, PTGDS, PCBD1, HEBP1, SPINK1, NEDD9, CAMK2N1, CNDP2, KYAT3, EFNA1, MX2, BDH1, PHF11, SASH1, MINDY1, GMDS, SRPX, CRIP2,
RGS2, SULT1C2, ETNK1, COBLL1, MMUT, EPHA3, GATA2, HIBCH, SORD, FABP1, TJP2, KRCC1, CCDC92, TMT1A, AHNAK, RNMT, ALDOB, WDTC1, GPR137B, CFI, MGP, CDK14, PLBD1, S100A11, SGPL1,
IGF1, PTX3, BIK, GPD1L, RAB13, EIF1AY, PRKD1, PCGF2, CXCL6, SERPINB1, CDH3, NDUFA3, MAGED2, CLIC3, PSCA, CST3, GSTM2, HILPDA, ENPEP, C2CD5, SELENOP, DDIT4, PFKL, AK4, SCUBE2,
MAFB, ID4, E2F2, ZHX2, GAA, PPA2, TTC3, MYCL, TUBB2B, CNOT4, DEPP1, OBSL1, AKAP12, SLC24A3, BLNK, TCEA2, TM7SF2, KLHL24, MEOX2, ANXA6, IGFBP2, UBQLN2, DAAM1, SC5D, PLGRKT,
TMEM59, EAPP, MATN2, BTG1, PLCB1, ALDH6A1, TMEM267, HOMER1, CLEC11A, PCCB, SERPINB6, DDAH2, ADIRF, BPGM, TSC22D3, HMGCS1, CCNG2, TMEM176B, HDGFL3, EFNB2

Down-regulated or lower (244):
ADAM28, ADM, ADRM1, AHSA1, AHSG, AKR1B1, ALDH3B1, ANKRD11, ANP32A, APLP1, APOH, AQP3, AQP8, ARNT2, ASRGL1, AURKB, AUTS2, AVPI1, AXL, BAG2, BASP1, BDNF, BICC1, BTG3, C3,
C4BPA, CA2, CADM1, CAVIN1, CBFB, CCDC86, CCN1, CCN2, CCN5, CD1E, CD200, CD40, CD84, CDA, CDK2AP1, CELSR1, CEMIP, CFAP298, CGA, CHD1L, CHGB, CHORDC1, CHST1, CKAP4, CLEC5A,
CLEC7A, CNTNAP2, COL10A1, COL6A3, COL7A1, COL9A3, CORO1C, CPB1, CPM, CST7, CTSD, CTSZ, CXADR, CYTIP, DCK, DDX21, DHRS9, DIPK1A, DKK1, DLAT, DNAJA1, DOCK4, DPY19L1, DSG2, DSP,
DUSP1, ELOVL5, ENAH, ENPP2, EPCAM, EPHX1, EREG, EXT1, FAM3C, FEN1, FHL2, FN1, FOLR1, FPR3, FST, FYB1, GABRP, GADD45A, GAPDH, GCG, GCLM, GJA1, GLS, GREM1, GSTA1,
GTPBP4, HLA-DQB1, HSPA1A, HSPA6, HSPA8, HSPD1, HSPH1, IDE, IDO1, IER3, IGFBP3, IGFBP4, IKZF1, INHBA, KRT17, KRT23, KRT5, KRT6A, KRT81, LAPTM4B, LBR, LEFTY1, LOXL2, LRRC15, LSP1,
MAGEA3, MAGEA6, MALT1, MAP7, MARCKS, MCM10, MELK, MICAL2, MMP11, MMP9, MRPL18, MRTO4, MS4A12, MSMB, MUC16, MYBL1, MYC, NDNF, NNMT, NOLC1, NOP56, NPC1, NR4A2, NUAK1, NUP50,
NUSAP1, NXN, ODC1, OGFRL1, OLFML2A, ORM1, P3H2, PDE4B, PDZK1, PEG10, PEG3, PELI1, PER2, PERP, PGC, PLS3, PLXNC1, PMAIP1, PMM2, PON3, POSTN, PPIF, PPP1R13B, PPP2CB, PRSS23,
PRTN3, PSMB5, PSME4, PTP4A1, PTPN7, PXDN, RAB31, RBBP8, REC8, RGCC, RGS1, RHOBTB3, RIMS2, RPL10, RRP1B, RRS1, S100A2, SAMSN1, SCG5, SCGB1D2, SCGB2A1, SCGB2A2, SDC2, SERPINA1, SERPINA6,
SERPINB2, SFTPA2, SGCE, SGK1, SGPP1, SHC1, SIK1, SIRPA, SLC16A6, SLC34A2, SLC6A3, SLC7A5, SLPI, SMC1A, SMC4, SMCHD1, SNAI2, SNAP25, SPAG1, SPAG6, SPOCK1, STARD7, STAT4, SWAP70, TAGLN3,
TCF4, TCP1, TFPI2, TGFA, TGFBI, THAP11, THBS1, TM4SF1, TMEM123, TPM4, TPPP3, TSKU, TUBA3D, TUBA4A, TUBA4B, WIPF1, XRCC6, YWHAH, ZBBX
